Gene list: BRD-K16485616_mocetinostat_A549_24_h_0.04_um
Species: Homo sapiens
Database: Harmonizome dataset LINCS L1000 CMAP Signatures of Differentially Expressed Genes for Small Molecules
Set type: small molecule perturbation
Association: gene-small molecule associations by differential expression of gene following small molecule perturbation
Measurement: gene expression by L1000 assay

Increased expression (15):
1060P11.3 AKAP12 CCL2 CD55 HILPDA HMOX1 ITM2C PLAT PLIN2 POLG2 PXDN SCD SERPINE1 SRGN STEAP1

Decreased expression (2):
GNAS PCDH9
